Organism: Homo sapiens
Source: Enrichr library LINCS L1000 Chem Pert
Set type: genes differentially expressed after treatment with a drug or compound
Resource: https://clue.io/

Up-regulated or higher (31):
- ALG12 (ALG12 alpha-1,6-mannosyltransferase)
- ATP6V0C (ATPase H+ transporting V0 subunit c)
- BIRC3 (baculoviral IAP repeat containing 3)
- CA3 (carbonic anhydrase 3)
- CAPN10 (calpain 10)
- CCND1 (cyclin D1)
- CEP76 (centrosomal protein 76)
- CFAP68 (cilia and flagella associated protein 68)
- CLN3 (CLN3 lysosomal/endosomal transmembrane protein, battenin)
- ERG28 (ergosterol biosynthesis 28 homolog)
- FAM234B (family with sequence similarity 234 member B)
- GNL3L (G protein nucleolar 3 like)
- GRM5 (glutamate metabotropic receptor 5)
- GTPBP8 (GTP binding protein 8)
- HNRNPA3 (heterogeneous nuclear ribonucleoprotein A3)
- HNRNPH2 (heterogeneous nuclear ribonucleoprotein H2)
- HUS1 (HUS1 checkpoint clamp component)
- IDUA (alpha-L-iduronidase)
- INF2 (inverted formin 2)
- ING1 (inhibitor of growth family member 1)
- ITCH (itchy E3 ubiquitin protein ligase)
- ITGA8 (integrin subunit alpha 8)
- LGI1 (leucine rich glioma inactivated 1)
- LOX (lysyl oxidase)
- LRPAP1 (LDL receptor related protein associated protein 1)
- NCK1 (NCK adaptor protein 1)
- NEU2 (neuraminidase 2)
- PWP1 (PWP1 homolog, endonuclein)
- TALDO1 (transaldolase 1)
- TANC2 (tetratricopeptide repeat, ankyrin repeat and coiled-coil containing 2)
- XBP1 (X-box binding protein 1)

Down-regulated or lower (19):
- OXCT1 (3-oxoacid CoA-transferase 1)
- ALDOA (aldolase, fructose-bisphosphate A)
- HROB (homologous recombination factor with OB-fold)
- ELK4 (ETS transcription factor ELK4)
- DSP (desmoplakin)
- AKAP13 (A-kinase anchoring protein 13)
- TVP23B (trans-golgi network vesicle protein 23 homolog B)
- MCTP1 (multiple C2 and transmembrane domain containing 1)
- KXD1 (KxDL motif containing 1)
- SMIM8 (small integral membrane protein 8)
- ATP2B2 (ATPase plasma membrane Ca2+ transporting 2)
- GATA3 (GATA binding protein 3)
- GP9 (glycoprotein IX platelet)
- HAUS7 (HAUS augmin like complex subunit 7)
- TM9SF3 (transmembrane 9 superfamily member 3)
- P4HA2 (prolyl 4-hydroxylase subunit alpha 2)
- ADCK2 (aarF domain containing kinase 2)
- ESRRA (estrogen related receptor alpha)
- HCG4 (HLA complex group 4)

Set: CPC007 MCF7 24H-azathioprine-10.0
